Organism: Homo sapiens
Source: Harmonizome dataset LINCS L1000 CMAP CRISPR Knockout Consensus Signatures
Set type: gene perturbation
Association: gene-gene associations by differential expression of gene A following perturbation of gene B
Measurement: gene expression by L1000 assay

Increased expression (250):
TIMM22, TFF1, LTF, BEX1, CXCL8, ZDHHC6, ANXA3, JMJD6, PEG3, ALOX5AP, TCN1, SELL, LGALS13, CRELD2, SERPINB2, MS4A3, BCL2A1, SLC2A3, GUCY2C, PADI2, ANXA1, MARCKS, PLP1, ERAP2, CCR7,
PDZK1IP1, ADGRE1, S100P, CLNS1A, MPO, PAK1, CTSG, SFRP1, ABLIM1, GNA13, TARBP1, IL2RG, ELANE, HSPA5, CCNG1, GABRP, S100A10, GNAQ, PDE4B, SNCA, KLF6, POLG2, SERPINB1, DLK1, TRIM22,
CA2, RNASE2, MXI1, PEG10, PRKCQ, GDI2, PLOD2, MYOF, PTPRZ1, PIK3CD, TUBB2A, GPR183, PITX3, S100A12, LAIR2, S100A9, S100A7, CD69, PIP4K2A, DHRS2, CEACAM8, GSTM3, HSP90AA1, PITPNC1, DIRAS3,
PTHLH, ARMCX2, CAMK2N1, CREB3L1, DEFA4, NAV3, GOLM1, F3, PPBP, SERPINE2, LASP1, NPM1, GBP2, AKT3, ATP5F1C, AZU1, ADD3, IL32, CCKBR, CD200, FCN1, TMEM14A, LCP1, CST7, ITGAM,
PCYOX1L, SET, TTN, CALB2, TFF2, ITK, TRAF1, SERPINA1, PDIA3, MYBPC1, PROM1, STK17A, BAMBI, TREM1, ZBTB18, SLC2A10, RPL10, RHOA, ATG3, NTS, CDH3, ANK2, CXCL1, TCEAL2, CITED2,
SERPINB9, LGALS3BP, LPXN, ASCL1, HNMT, AK4, RNASE3, RASSF2, MAL, EIF1, PRTN3, FABP7, ADAM19, UBE2A, PI3, HSP90AB1, MCL1, VLDLR, ITM2A, BBOX1, ZIC1, RBM34, CX3CR1, WAC, SRPX,
LYZ, ATP5PD, CDK14, NAP1L2, PEA15, IKBKE, GNS, NPTX2, NUDT21, PLEK, GAP43, SAP30BP, CNTN1, HNRNPA1, CLDN10, TSPAN3, GCA, GPC3, CXCL5, TPM4, SULT1C2, ATP1A2, NQO2, CXCL12, IL1R2,
MUC5AC, FGF1, HSPA8, CLC, NES, CSF2RB, FMO1, MAP1LC3B, ADM, ITPKB, RPL26, SLC2A5, GSTA4, LCP2, SUSD4, PKIA, CD3D, IKZF5, PRKCA, HAUS4, CAPN3, DDIT3, RAB8B, PPIB, PMEL,
SVIL, NOLC1, SLC15A2, SORL1, RAB29, MNDA, PSMB9, MMP8, TMEM255A, NQO1, GPR171, TPK1, IARS1, ITGB7, BDH2, FCGBP, ALDH6A1, VNN1, DKK1, DHTKD1, DOK5, LY6D, SH3GLB1, TLR4, COQ8A,
GASK1B, CDKN1A, SSR1, TENT5A, GPSM3, NHERF1, DAZAP2, FLT3, PSMD10, ADAM8, HACD1, S100A8, SLC4A4, ATP8A1, STK10, APOBEC3A, SLC4A1, NCK1, IDI1, GRAMD1B, AKTIP, SLN, EAPP, GABARAPL2, MYOM2

Decreased expression (249):
TPSAB1, RPS4Y1, TIMP3, USP7, CASP10, ASPN, FBLN1, COMP, AQP3, RAMP1, CYP4B1, NMU, ADIRF, DCN, FRZB, HLA-DQA1, LUM, TGM2, DACH1, BAD, CLEC3B, AEBP1, COL14A1, RNASE1, EIF1AY,
KDM5D, NNMT, SERPINF1, TMSB15A, TMEM158, ARHGEF12, TGFBI, IGF1, GAS6, MMP1, COCH, PCP4, TAGLN, COL10A1, MYO5C, TCIM, COL6A2, GUCY1A1, SDC1, LIMS1, LGR5, COL3A1, ELN, AKAP8L, DYNLL1,
NPY1R, EMP1, ADH1B, TSPAN13, BGN, EIF5A, C2, CASP2, FGFR3, PMEPA1, ACP5, SFTPB, NOTCH1, GREM1, C1QB, TSPYL5, C1R, KANK2, SEMA3C, HMGB3, MXRA5, ID1, EFNA1, SPON2, SKIC2,
AKR1C1, ITPR3, GPNMB, JCHAIN, DEGS1, MCOLN1, KRAS, IFI6, FBLN2, FN1, YBX3, HPGD, TMPRSS2, SYNGR3, MYH11, TMEM259, ADGRF5, CCL18, EFNB2, CTSK, LTBP2, AQP1, LRRC15, FKBP1B, C1S,
CRIP2, ELF3, PMP22, SCUBE2, NPY, DOCK4, JUP, ATP5ME, ZNF264, GLS, PRKCSH, APLP2, NDUFB7, PPP1R3C, CEL, MAP7, RAPSN, CFB, CHEK2, RNF6, CD163, PERP, CTNND1, NT5E, NETO2,
ISLR, BCAT2, SLIT2, FABP4, THY1, MFAP5, AKR1C2, NKX3-1, HGSNAT, MSLN, AHR, HOXD1, EML3, GCHFR, GNA11, SYT1, MAEA, PRPF40A, ESR1, FZD10, PTP4A3, FCGR2B, CFH, LMO3, MPC2,
PRSS8, TXLNA, LAMA5, GLB1L2, PRKCZ, ZNF12, ZBTB20, C4BPA, RHOD, SEMA3F, CD209, COL11A1, CERK, PRELP, ATG4B, TSPAN4, TRIM28, SLC38A1, RNF43, MMP11, TMEM106B, FASN, CDC42EP3, STK25, SCGB1A1,
APOC1, TRAF5, SFTPA2, TAX1BP3, GRWD1, CDCP1, GUSB, MYO1B, SFTPD, NEAT1, CTSD, TNS3, IL13RA2, ECM1, ST6GAL1, GPX2, RAPGEF5, SREBF1, GSTT1, GNG10, LOXL1, ZNF124, NDNF, NEFH, PNOC,
AMACR, PON3, WDR13, INHBA, SIDT2, STAP2, PPL, MLF1, SLC26A2, GUSBP3, SLC34A2, SERINC5, SPINK1, MYO1D, ALOX15B, TPPP3, PLEC, PLTP, HSD17B6, CRISPLD2, EGFL7, CSK, PLA2G7, LSR, MT1M,
EHBP1L1, CFTR, EDNRA, PTK7, LPAR1, KLF5, DSE, AZGP1, FILIP1L, CHRDL1, MRTFB, GPRC5A, ITPR2, C1QA, PENK, SLC39A8, SPINT1, DCLK1, THOC6, PDGFRB, COL6A3, ELK3, SEPHS2, ACSL3

Set: TNFAIP3
tumor necrosis factor, alpha-induced protein 3. This gene was identified as a gene whose expression is rapidly induced by the tumor necrosis factor (TNF). The protein encoded by this gene is a zinc finger protein and ubiqitin-editing enzyme, and has been shown to inhibit NF-kappa B activation as well as TNF-mediated apoptosis. The encoded protein, which has both ubiquitin ligase and deubiquitinase activities, is involved in the cytokine-mediated immune and inflammatory responses. Several transcript variants encoding the same protein have been found for this gene. [provided by RefSeq, Jul 2012] (NCBI Entrez Gene Database, 7128)
Link: https://ncbi.nlm.nih.gov/gene/7128
